BRD-A34205397_-666_MCF7_6.0_h_10.0_um
Homo sapiens, Harmonizome dataset LINCS L1000 CMAP Signatures of Differentially Expressed Genes for Small Molecules

Set type: small molecule perturbation
Association: gene-small molecule associations by differential expression of gene following small molecule perturbation
Measurement: gene expression by L1000 assay

Increased expression (28):
1060P11.3 CFB CYP1B1 DNAJC12 FADS1 FGF13 G6PD GABRE H2BC8 HMGCS1 HMOX1 HSPA6 IL17RB INSIG1 L1CAM LAMA5 MAFB MARCHF6 MSMB PDE2A SC5D SCD SLC2A6 SMPDL3A SQLE
STX1A TMT1A ZFP36L1

Decreased expression (11):
AMFR, CCND2, CD69, HPGD, KANK1, MMP12, PDE4B, POSTN, PTCH1, RCAN1, SPRR3
